Organism: Homo sapiens
Source: Harmonizome dataset Carcinogenome Chemical Perturbation Carcinogenicity Signatures
Set type: small molecule perturbation
Association: gene-small molecule perturbation associations by differential expression of gene following small molecule perturbation
Measurement: gene expression by L1000 assay

Increased expression (33):
C2CD2, KDM5D, EIF1AY, DDX3Y, KIT, HYOU1, PLS1, LOC102724023, DERL2, TBPL1, USP9Y, ACBD3, HERC6, EPN2, RAB20, ACP3, EPHB2, CNPY3, POLR2H, MRPL48, CDK7, MYH2, SRC, TOP6BL, ZNF148,
CAPZA1, CHAC1, MRNIP, ZCCHC24, SATB1, GPN2, MX1, HDAC4

Decreased expression (43):
- KRT14 (keratin 14)
- DNM1L (dynamin 1L)
- PUF60 (poly(U) binding splicing factor 60)
- PSMB8 (proteasome 20S subunit beta 8)
- MSN (moesin)
- SMC1A (structural maintenance of chromosomes 1A)
- NLRP4 (NLR family pyrin domain containing 4)
- CTNND1 (catenin delta 1)
- SPINT2 (serine peptidase inhibitor, Kunitz type 2)
- FAR2 (fatty acyl-CoA reductase 2)
- CD81 (CD81 molecule)
- UBA1 (ubiquitin like modifier activating enzyme 1)
- YARS2 (tyrosyl-tRNA synthetase 2)
- PSIP1 (PC4 and SRSF1 interacting protein 1)
- OXA1L (OXA1L mitochondrial inner membrane insertase)
- TUBA4A (tubulin alpha 4a)
- CDK4 (cyclin dependent kinase 4)
- KDM5C (lysine demethylase 5C)
- USP9X (ubiquitin specific peptidase 9 X-linked)
- IL21R (interleukin 21 receptor)
- TOMM70 (translocase of outer mitochondrial membrane 70)
- TBX2 (T-box transcription factor 2)
- DDX3X (DEAD-box helicase 3 X-linked)
- TIE1 (tyrosine kinase with immunoglobulin like and EGF like domains 1)
- KDM3A (lysine demethylase 3A)
- LOC124905557 (eukaryotic translation initiation factor 1A, X-chromosomal)
- CLIP4 (CAP-Gly domain containing linker protein family member 4)
- BRD7 (bromodomain containing 7)
- LRRC41 (leucine rich repeat containing 41)
- IL2RG (interleukin 2 receptor subunit gamma)
- CAPRIN2 (caprin family member 2)
- KCNE4 (potassium voltage-gated channel subfamily E regulatory subunit 4)
- PNPLA4 (patatin like domain 4, phospholipase and triacylglycerol lipase)
- CCDC91 (coiled-coil domain containing 91)
- AHCYL2 (adenosylhomocysteinase like 2)
- JAK1 (Janus kinase 1)
- NIT2 (nitrilase family member 2)
- CNIH3 (cornichon family AMPA receptor auxiliary protein 3)
- AXIN1 (axin 1)
- RFTN1 (raftlin, lipid raft linker 1)
- ITGA2B (integrin subunit alpha 2b)
- PUDP (pseudouridine 5'-phosphatase)
- GAA (alpha glucosidase)

Gene set: CRCGN017_MCF10A.TP53.M_24H:G01
tris(1-chloro-2-propanyl) phosphate 100.97 um perturbation at 24 h in MCF10A.TP53.M (Carcinogenome)
